# Clonidine (hydrochloride)_SW 900

Organism: Homo sapiens
Source: Harmonizome dataset Tahoe Therapeutics Tahoe 100M Perturbation Atlas
Set type: drug perturbation
Association: gene-drug perturbation associations by differential expression of gene following drug perturbation
Measurement: gene expression by RNA-seq

Clonidine (hydrochloride) perturbation in SW 900 cell line (Tahoe Therapeutics)

Increased expression (100):
- EXT1 (exostosin glycosyltransferase 1)
- GAPDH (glyceraldehyde-3-phosphate dehydrogenase)
- ASPH (aspartate beta-hydroxylase)
- TMSB10 (thymosin beta 10)
- PTMA (prothymosin alpha)
- HIVEP2 (HIVEP zinc finger 2)
- VIM (vimentin)
- HSP90AA1 (heat shock protein 90 alpha family class A member 1)
- B2M (beta-2-microglobulin)
- SEPTIN9 (septin 9)
- PRRC2C (proline rich coiled-coil 2C)
- HLA-B (major histocompatibility complex, class I, B)
- MT2A (metallothionein 2A)
- MAP4K4 (mitogen-activated protein kinase kinase kinase kinase 4)
- ATP2B1 (ATPase plasma membrane Ca2+ transporting 1)
- HNRNPH1 (heterogeneous nuclear ribonucleoprotein H1)
- FTL (ferritin light chain)
- IFI27 (interferon alpha inducible protein 27)
- VCL (vinculin)
- FNDC3A (fibronectin type III domain containing 3A)
- TOP1 (DNA topoisomerase I)
- S100A6 (S100 calcium binding protein A6)
- HSP90AB1 (heat shock protein 90 alpha family class B member 1)
- SFTPA2 (surfactant protein A2)
- ZC3HAV1 (zinc finger CCCH-type containing, antiviral 1)
- TPT1 (tumor protein, translationally-controlled 1)
- PABPC1 (poly(A) binding protein cytoplasmic 1)
- TBC1D8 (TBC1 domain family member 8)
- HNRNPA2B1 (heterogeneous nuclear ribonucleoprotein A2/B1)
- TPI1 (triosephosphate isomerase 1)
- EIF4A1 (eukaryotic translation initiation factor 4A1)
- HERC4 (HECT and RLD domain containing E3 ubiquitin protein ligase 4)
- S100A10 (S100 calcium binding protein A10)
- PLEC (plectin)
- CRIM1 (cysteine rich transmembrane BMP regulator 1)
- MYOF (myoferlin)
- LMNA (lamin A/C)
- HILPDA (hypoxia inducible lipid droplet associated)
- RPS12 (ribosomal protein S12)
- INTS6 (integrator complex subunit 6)
- AHNAK (AHNAK nucleoprotein)
- RPL26 (ribosomal protein L26)
- SEMA4A (semaphorin 4A)
- NR3C1 (nuclear receptor subfamily 3 group C member 1)
- TMSB4X (thymosin beta 4 X-linked)
- BPTF (bromodomain PHD finger transcription factor)
- FERMT2 (FERM domain containing kindlin 2)
- SPAG9 (sperm associated antigen 9)
- NTN4 (netrin 4)
- UBR5 (ubiquitin protein ligase E3 component n-recognin 5)
- NRIP1 (nuclear receptor interacting protein 1)
- RPS6 (ribosomal protein S6)
- PPP1R15A (protein phosphatase 1 regulatory subunit 15A)
- MYH9 (myosin heavy chain 9)
- RPS3 (ribosomal protein S3)
- ENO2 (enolase 2)
- HNRNPU (heterogeneous nuclear ribonucleoprotein U)
- RPS19 (ribosomal protein S19)
- RAB31 (RAB31, member RAS oncogene family)
- ABL2 (ABL proto-oncogene 2, non-receptor tyrosine kinase)
- AFDN (afadin, adherens junction formation factor)
- FAT1 (FAT atypical cadherin 1)
- CALM1 (calmodulin 1)
- IFI6 (interferon alpha inducible protein 6)
- SMAD3 (SMAD family member 3)
- PITPNC1 (phosphatidylinositol transfer protein cytoplasmic 1)
- GOLGB1 (golgin B1)
- RPS27A (ribosomal protein S27a)
- YWHAZ (tyrosine 3-monooxygenase/tryptophan 5-monooxygenase activation protein zeta)
- KCNMA1 (potassium calcium-activated channel subfamily M alpha 1)
- RPS27 (ribosomal protein S27)
- PDLIM5 (PDZ and LIM domain 5)
- NIPBL (NIPBL cohesin loading factor)
- CLIP2 (CAP-Gly domain containing linker protein 2)
- NPTN (neuroplastin)
- CTNND1 (catenin delta 1)
- RPL23 (ribosomal protein L23)
- ERRFI1 (ERBB receptor feedback inhibitor 1)
- EIF1 (eukaryotic translation initiation factor 1)
- TXNIP (thioredoxin interacting protein)
- PGK1 (phosphoglycerate kinase 1)
- PLIN2 (perilipin 2)
- BNIP3 (BCL2 interacting protein 3)
- CALM2 (calmodulin 2)
- CSNK1A1 (casein kinase 1 alpha 1)
- DSCAM (DS cell adhesion molecule)
- AGO2 (argonaute RISC catalytic component 2)
- ACTN4 (actinin alpha 4)
- RPL37A (ribosomal protein L37a)
- CD55 (CD55 molecule (Cromer blood group))
- KTN1 (kinectin 1)
- SRRM2 (serine/arginine repetitive matrix 2)
- KLF10 (KLF transcription factor 10)
- GPATCH2L (G-patch domain containing 2 like)
- SMYD3 (SET and MYND domain containing 3)
- ERC1 (ELKS/RAB6-interacting/CAST family member 1)
- WDR33 (WD repeat domain 33)
- FLNA (filamin A)
- XPO1 (exportin 1)
- RPL19 (ribosomal protein L19)

Decreased expression (100):
- PTGS2 (prostaglandin-endoperoxide synthase 2)
- NRG1 (neuregulin 1)
- TMEM156 (transmembrane protein 156)
- EFNA5 (ephrin A5)
- NAMPT (nicotinamide phosphoribosyltransferase)
- GBE1 (1,4-alpha-glucan branching enzyme 1)
- ITGA1 (integrin subunit alpha 1)
- CYP1B1 (cytochrome P450 family 1 subfamily B member 1)
- GLIS3 (GLIS family zinc finger 3)
- FN1 (fibronectin 1)
- SYT1 (synaptotagmin 1)
- SLC5A3 (solute carrier family 5 member 3)
- PDE4D (phosphodiesterase 4D)
- KLHL5 (kelch like family member 5)
- GPCPD1 (glycerophosphocholine phosphodiesterase 1)
- FTH1 (ferritin heavy chain 1)
- FNDC3B (fibronectin type III domain containing 3B)
- HMGA2 (high mobility group AT-hook 2)
- ETV6 (ETS variant transcription factor 6)
- CDH11 (cadherin 11)
- PLCB1 (phospholipase C beta 1)
- ITGA2 (integrin subunit alpha 2)
- BAZ2B (bromodomain adjacent to zinc finger domain 2B)
- OSMR (oncostatin M receptor)
- NRP1 (neuropilin 1)
- TAS2R14 (taste 2 receptor member 14)
- PHLDA1 (pleckstrin homology like domain family A member 1)
- RUNX2 (RUNX family transcription factor 2)
- FOXP1 (forkhead box P1)
- DNAH5 (dynein axonemal heavy chain 5)
- TRIO (trio Rho guanine nucleotide exchange factor)
- LRMDA (leucine rich melanocyte differentiation associated)
- MAML2 (mastermind like transcriptional coactivator 2)
- HIF1A (hypoxia inducible factor 1 subunit alpha)
- AOPEP (aminopeptidase O (putative))
- MRPS6 (mitochondrial ribosomal protein S6)
- TNS3 (tensin 3)
- CXCL8 (C-X-C motif chemokine ligand 8)
- TXNRD1 (thioredoxin reductase 1)
- MCTP2 (multiple C2 and transmembrane domain containing 2)
- HIPK2 (homeodomain interacting protein kinase 2)
- DCBLD2 (discoidin, CUB and LCCL domain containing 2)
- STAT1 (signal transducer and activator of transcription 1)
- ABCA1 (ATP binding cassette subfamily A member 1)
- MX1 (MX dynamin like GTPase 1)
- AGAP1 (ArfGAP with GTPase domain, ankyrin repeat and PH domain 1)
- VMP1 (vacuole membrane protein 1)
- STC2 (stanniocalcin 2)
- TIPARP (TCDD inducible poly(ADP-ribose) polymerase)
- SOS1 (SOS Ras/Rac guanine nucleotide exchange factor 1)
- CADM1 (cell adhesion molecule 1)
- ARID4B (AT-rich interaction domain 4B)
- TRPS1 (transcriptional repressor GATA binding 1)
- AHI1 (Abelson helper integration site 1)
- SOX5 (SRY-box transcription factor 5)
- RERE (arginine-glutamic acid dipeptide repeats)
- RAI14 (retinoic acid induced 14)
- ARHGAP35 (Rho GTPase activating protein 35)
- GPRC5A (G protein-coupled receptor class C group 5 member A)
- CDKAL1 (CDKAL1 threonylcarbamoyladenosine tRNA methylthiotransferase)
- TGFA (transforming growth factor alpha)
- RANBP17 (RAN binding protein 17)
- UBXN4 (UBX domain protein 4)
- FBN1 (fibrillin 1)
- LIMCH1 (LIM and calponin homology domains 1)
- SLC44A1 (solute carrier family 44 member 1)
- AHRR (aryl hydrocarbon receptor repressor)
- DENND5B (DENN domain containing 5B)
- ARF4 (ARF GTPase 4)
- TSC22D1 (TSC22 domain family member 1)
- CD109 (CD109 molecule)
- HPCAL1 (hippocalcin like 1)
- DHFR (dihydrofolate reductase)
- MON2 (MON2 regulator of endosome-to-Golgi trafficking)
- ATP9A (ATPase phospholipid transporting 9A)
- LMCD1 (LIM and cysteine rich domains 1)
- LRP5 (LDL receptor related protein 5)
- TSHZ2 (teashirt zinc finger homeobox 2)
- IRAK3 (interleukin 1 receptor associated kinase 3)
- PTBP3 (polypyrimidine tract binding protein 3)
- ASAP1 (ArfGAP with SH3 domain, ankyrin repeat and PH domain 1)
- PDGFC (platelet derived growth factor C)
- SIPA1L1 (signal induced proliferation associated 1 like 1)
- FBXO32 (F-box protein 32)
- PUM2 (pumilio RNA binding family member 2)
- BICC1 (BicC family RNA binding protein 1)
- COG5 (component of oligomeric golgi complex 5)
- PLSCR1 (phospholipid scramblase 1)
- IMMP2L (inner mitochondrial membrane peptidase subunit 2)
- BRWD3 (bromodomain and WD repeat domain containing 3)
- CPEB4 (cytoplasmic polyadenylation element binding protein 4)
- OSBPL3 (oxysterol binding protein like 3)
- RIGI (RNA sensor RIG-I)
- LRBA (LPS responsive beige-like anchor protein)
- PCED1B (PC-esterase domain containing 1B)
- FAM20C (FAM20C golgi associated secretory pathway kinase)
- TMEM263 (transmembrane protein 263)
- WDR27 (WD repeat domain 27)
- PELO (pelota mRNA surveillance and ribosome rescue factor)
- DOCK4 (dedicator of cytokinesis 4)
